Organism: Homo sapiens
Source: Harmonizome dataset NIBR DRUG-seq U2OS MoA Box Gene Expression Profiles
Set type: drug perturbation
Association: gene-drug perturbation associations by differential expression of gene following drug perturbation
Measurement: gene expression by RNA-seq

Decreased expression (1):
- SYNCRIP (synaptotagmin binding cytoplasmic RNA interacting protein)

Gene list: AW-14-3219_0.01uM
Dose=0.01uM, 8-Chloro-5-methyl-11-(piperazin-1-yl)-5H-dibenzo[b,e][1,4]diazepine, Dopamine D2 Agonists;Muscarinic M1 Agonists targeting CHRM1, DRD2 (Novartis, 11186453)
Link: https://pubchem.ncbi.nlm.nih.gov/compound/11186453
